# LJP007 A549 24H-PD-0325901-0.04

Organism: Homo sapiens
Source: Enrichr library LINCS L1000 Chem Pert
Set type: genes differentially expressed after treatment with a drug or compound
Resource: https://clue.io/

Up-regulated or higher (22):
TRIM22, TMT1A, SULT1A1, UPF3A, FLRT3, RCAN1, CKB, STAT3, TRIM38, ATF3, RETREG1, GDPD5, SYNGR3, CYP1B1, RASSF2, SERPINE1, PDGFD, ADIRF, HMOX1, H2AC25, SCD, TSKU

Down-regulated or lower (14):
- RGS2 (regulator of G protein signaling 2)
- ACD (ACD shelterin complex subunit and telomerase recruitment factor)
- CXCL8 (C-X-C motif chemokine ligand 8)
- S100A8 (S100 calcium binding protein A8)
- ARL4C (ARF like GTPase 4C)
- STK17A (serine/threonine kinase 17a)
- MLPH (melanophilin)
- TMEM158 (transmembrane protein 158)
- SPRR1B (small proline rich protein 1B)
- STC1 (stanniocalcin 1)
- CALML5 (calmodulin like 5)
- DUSP6 (dual specificity phosphatase 6)
- RRM2 (ribonucleotide reductase regulatory subunit M2)
- SOX9 (SRY-box transcription factor 9)
